Organism: Homo sapiens
Source: Enrichr library RNAseq Automatic GEO Signatures Human
Set type: genes differentially expressed between conditions of a GEO RNA-seq study

Up-regulated or higher (250):
RPL29, SHOC2, PMVK, RP13-93L13.2, SAT2, DYNC1I2, SLF1, STK39, ARHGEF1, TDP2, PCGF3, COPS8, RPS19, BIRC3, HSF2, IDH1, MPG, SET, CORO1A, ELF1, CENPP, TSSC4, SLA, VPS26B, SPON2,
ZAP70, HERC2P3, GIMAP4, RPL6, ANKAR, MRPS18C, RPS5, MAGEH1, RRAGA, SART3, DCK, PEX19, KDM6B, MAF, SOCS4, TXNL4B, CCDC117, RPL17, RP11-693N9.2, WDR5, EXOC7, RBL1, EMG1, PDHA1, RANBP6,
FBXO3, PBXIP1, RPL18, SLU7, STX2, RASA1, SLC25A38, ZFP36L2, DCP2, HLA-F, PPWD1, TOM1, ZBTB44, CXCR4, RAP2C, KLF7, ENGASE, ST13, TAF15, TFIP11, NRF1, SUPT4H1, TRBV29-1, CPAP, CDK5RAP3,
MANEA, SLAIN2, ADCY7, ZBTB4, BTG1, CCNL2, STAT5A, RPL12, ATP5PD, UBE2D2, SELL, ERO1A, VPS16, GPR183, MRPS26, RP11-619A10.1, AC093838.4, ZNF638, ZNF831, ALDH16A1, METTL3, SPAG7, CSDE1, ABTB1, MRPL19,
PDXDC1, PIK3IP1, ARRDC2, RABAC1, MYCBP2, CELF1, CCR7, ZNF700, TRMT11, CNOT6L, ZNF510, PLEC, RARS1, KLHL22, GTF2F2, HARS2, SNAP23, ANKRD36C, PDS5B, RBM27, CAMK2G, DYNC1LI2, ARPP19, SLC18B1, FBXO34,
GIMAP8, MEGF6, TMX3, NOP56, CDCA7, RNF123, MATK, TMC8, TMPO, PPP1R7, FHIP2A, CDC26, WSB1, SLC5A6, CPSF6, MARCHF5, KGD4, C5orf15, SF3A2, MRPL20, L3HYPDH, CIRBP, SLAMF1, CEP120, ZNF845,
RGS14, PSMD2, UPF3B, SRSF1, RASGRP2, CALCOCO1, SLC5A3, IRF9, NAXD, BNIP3, TMEM184C, LIG4, ATP8A1, KIF21B, ANKRD10, RNF166, TMEM218, RPL11, PARP8, DCTD, GK, PPT1, VSIR, SUPT16H, GPAA1,
LZTR1, IDH3B, HAX1, MAP3K2, LCORL, ELOVL1, OTUD6B, USP19, CTSO, GIGYF1, ERMARD, GIMAP5, RFX7, CHD2, CSRNP1, ANKRD49, ZBTB6, NIPSNAP1, GPBP1L1, STK25, BOD1L1, MPRIP, CRKL, PRPF39, SRGN,
SLC9A1, ALDH18A1, TRPC4AP, TM9SF3, NECAP1, ZDHHC2, PHLDB3, RP11-371A22.1, CBX7, RPL10A, GIMAP7, RPS27, POLRMT, PLEK, EDF1, FTL, RASSF1, PQBP1, DARS2, GSPT2, C1orf56, SERINC5, PIGQ, PPP2R5C, DYNC1LI1,
DIP2A, TUBGCP6, MZF1, ZNF701, RBM12B, ABCF2, UBR1, ZNF33B, LEMD2, TOPBP1, TMEM161B, ARHGAP45, IMPDH1, MROH1, GIMAP6, CREBZF, TXNIP, ELP2, HIPK3, LNPEP, RHEB, EEF1B2, SLX1A, REEP5, ELOVL4

Down-regulated or lower (250):
GRM3 CDRT4 LMO3 TIPE1 CHST5 IQCN AHSA1 DCD MPP1 GTF2IRD2B BCORL1 NOMO3 RP11-93O17.2 SHH SHISA2 LRRN3 RAG1 SPDL1 EFCAB13 PRSS27 CPB1 LAPTM4B EFR3B NUMBL RP3-499B10.3
MIX23 CTTN GOLGA6L9 TPM1 FAM124A SCUBE1 TRIM45 H2BC8 CFAP43 DMWD METTL21A STX3 ACVR2B FNBP1P1 IL12B BTBD7P1 FMN1 GBP1P1 NIFKP4 FGF8 CHDH ZNF280B NKX3-1 YOD1 AC005154.7
TPM4P1 KLF15 SH3D19 ZDHHC9 MS4A4E RP4-569D19.5 PGM3 HACD1 PITX1 NKIRAS2 PSENEN CTD-2192J16.17 E2F6 SLITRK2 ZNF570 RP11-154D6.2 PADI2 ANKRD34C SULT1A1 RHD CCDC180 CCDC170 LANCL3 SLC2A6 NPTXR
BLM RBM20 COL27A1 POLR1C PTGIR MED19 NPL Z97634.3 CUX1 ZNF414 RUNX3 PIN4 RAPGEF4 GPLD1 RBFOX3 CNKSR2 INHBA PALS2 FZD5 RSPH10B2 AGAP5 SLC6A16 KIAA1217 FADS2 RNF170
SH3BGRL2 SLC25A48 RNF150 PLOD1 ZC3H11B ZFAND4 GDE1 GRK4 ITGAX FOXK2 RIN2 PHACTR3 RP11-10O17.1 AVPR1A CTD-2062F14.2 DPP6 ADRB1 SPATA4 PI4KAP1 LRAT IARS2P1 NPHS1 PPP4R4 MAP3K7CL DSEL
SIX3 CTSLP2 AHDC1 IL5RA RP5-994D16.11 NPM1P40 KIF3B ZNF317 BIRC5 SOX4 HGSNAT DHFR2 ALDH1B1 USP27X CSNK1E DENND3 SYTL2 TMEM119 CFAP157 RP11-179A10.2 BEND7 NCAPG2 HS3ST1 BCAM FBXO33
MEGF11 CLSPN IGSF10 SUZ12P1 PSG2 RP11-331G2.6 SLC4A1 B3GALT1 NEK8 LRRC1 RP5-928E24.4 ANKS1A SLC38A9 CD99P1 ERBB3 ZNF514 NEK5 SERAC1 TRIP4 RIPOR3 WNT3 SLC35F2 ABCC11 CTDSPL HES2
CFAP300 AC004386.4 DYNLT2B FBXO42 BAG4 DAW1 TIMELESS SALL4 LINC02210 LYPD4 ZFP1 ICA1L HOXB7 EMX2 FGF2 TCTA CELF4 CMB9-22P13.1 PCDHA5 AC097374.2 C1orf35 ATP6V0A1 B3GNT7 AGO2 RORC
LPIN3 LGR5 SSX3 EBF1 AC073055.2 RBM43 NUMB PRRT2 SOCS7 KBTBD6 MINDY1 CENPV BCRP2 CCNI2 GPATCH11 IQCE RIMBP3 TINCR IQGAP3 GZF1 MAP1A RILPL2 GCSH BTBD8 NOG
GTF2H5 ARK2C KIF5C HEATR4 PER2 TTLL5 SLC60A2P1 RGPD2 RNF157 SYT12 PIGX FAM184B PCDHGA10 NKIRAS1 C12orf43 POTEH TBC1D7 EBPL SDC4 UBTFL11 IQCH HRH1 ZHX3 CNGB1 ODCP

Gene list: Tfh Rna Bulk Sequencing GSE141797 1
Study: GSE141797
